Organism: Homo sapiens
Source: Harmonizome dataset CMAP Signatures of Differentially Expressed Genes for Small Molecules
Set type: small molecule perturbation
Association: gene-small molecule associations by differential expression of gene following small molecule perturbation
Measurement: gene expression by microarray

Increased expression (100):
- CCL20 (C-C motif chemokine ligand 20)
- PPARD (peroxisome proliferator activated receptor delta)
- N4BP2L2 (NEDD4 binding protein 2 like 2)
- PDE4D (phosphodiesterase 4D)
- ECT2 (epithelial cell transforming 2)
- PLK4 (polo like kinase 4)
- RP2 (RP2 activator of ARL3 GTPase)
- PLSCR1 (phospholipid scramblase 1)
- PLAUR (plasminogen activator, urokinase receptor)
- VEZF1 (vascular endothelial zinc finger 1)
- PTP4A2 (protein tyrosine phosphatase 4A2)
- CLIP1 (CAP-Gly domain containing linker protein 1)
- MALT1 (MALT1 paracaspase)
- HIVEP1 (HIVEP zinc finger 1)
- RAP2C (RAP2C, member of RAS oncogene family)
- SAT1 (spermidine/spermine N1-acetyltransferase 1)
- PNRC1 (proline rich nuclear receptor coactivator 1)
- ANXA2 (annexin A2)
- FTH1 (ferritin heavy chain 1)
- RPS2 (ribosomal protein S2)
- STXBP3 (syntaxin binding protein 3)
- CLDND1 (claudin domain containing 1)
- IL1B (interleukin 1 beta)
- DPY19L4 (dpy-19 like 4)
- PPM1B (protein phosphatase, Mg2+/Mn2+ dependent 1B)
- CCNG2 (cyclin G2)
- DOCK4 (dedicator of cytokinesis 4)
- KIF23 (kinesin family member 23)
- CSGALNACT2 (chondroitin sulfate N-acetylgalactosaminyltransferase 2)
- PIK3CG (phosphatidylinositol-4,5-bisphosphate 3-kinase catalytic subunit gamma)
- MAFF (MAF bZIP transcription factor F)
- CYTH1 (cytohesin 1)
- ME1 (malic enzyme 1)
- TRIB1 (tribbles pseudokinase 1)
- THBS1 (thrombospondin 1)
- G0S2 (G0/G1 switch 2)
- CD58 (CD58 molecule)
- LASP1 (LIM and SH3 protein 1)
- NACA4P (NACA family member 4, pseudogene)
- ARFGAP3 (ARF GTPase activating protein 3)
- KLF10 (KLF transcription factor 10)
- FTH1P5 (ferritin heavy chain 1 pseudogene 5)
- CREM (cAMP responsive element modulator)
- ASAH1 (N-acylsphingosine amidohydrolase 1)
- BTG1 (BTG anti-proliferation factor 1)
- NR4A2 (nuclear receptor subfamily 4 group A member 2)
- SGK1 (serum/glucocorticoid regulated kinase 1)
- RGS2 (regulator of G protein signaling 2)
- H2AC6 (H2A clustered histone 6)
- WIPF1 (WAS/WASL interacting protein family member 1)
- ARL4C (ARF like GTPase 4C)
- BCL3 (BCL3 transcription coactivator)
- NT5E (5'-nucleotidase ecto)
- TNFAIP6 (TNF alpha induced protein 6)
- KYNU (kynureninase)
- PTGS2 (prostaglandin-endoperoxide synthase 2)
- NRP1 (neuropilin 1)
- KRIT1 (KRIT1 ankyrin repeat containing)
- CYTIP (cytohesin 1 interacting protein)
- SH2B3 (SH2B adaptor protein 3)
- H2BC12L (H2B clustered histone 12 like)
- RIOK3 (RIO kinase 3)
- H2BC5 (H2B clustered histone 5)
- IER3 (immediate early response 3)
- GNG11 (G protein subunit gamma 11)
- PPP1R16B (protein phosphatase 1 regulatory subunit 16B)
- IL1R1 (interleukin 1 receptor type 1)
- IFRD1 (interferon related developmental regulator 1)
- PLCB1 (phospholipase C beta 1)
- CLK1 (CDC like kinase 1)
- CD86 (CD86 molecule)
- PDE4B (phosphodiesterase 4B)
- HBEGF (heparin binding EGF like growth factor)
- GAB2 (GRB2 associated binding protein 2)
- TREM1 (triggering receptor expressed on myeloid cells 1)
- IL1RN (interleukin 1 receptor antagonist)
- SMOX (spermine oxidase)
- CDKN2C (cyclin dependent kinase inhibitor 2C)
- CD55 (CD55 molecule (Cromer blood group))
- ATP2B1 (ATPase plasma membrane Ca2+ transporting 1)
- SH3BP5 (SH3 domain binding protein 5)
- GPR183 (G protein-coupled receptor 183)
- RNF19B (ring finger protein 19B)
- SAMSN1 (SAM domain, SH3 domain and nuclear localization signals 1)
- CYLD (CYLD lysine 63 deubiquitinase)
- BCL2A1 (BCL2 related protein A1)
- AHR (aryl hydrocarbon receptor)
- SMIM7 (small integral membrane protein 7)
- ANKRD12 (ankyrin repeat domain 12)
- DUSP4 (dual specificity phosphatase 4)
- TANK (TRAF family member associated NFKB activator)
- H2BC12 (H2B clustered histone 12)
- ZNF451 (zinc finger protein 451)
- ADGRE2 (adhesion G protein-coupled receptor E2)
- SDC2 (syndecan 2)
- ARRB2 (arrestin beta 2)
- PTX3 (pentraxin 3)
- AREG (amphiregulin)
- NAMPT (nicotinamide phosphoribosyltransferase)
- TPM4 (tropomyosin 4)

Decreased expression (100):
SCO2, ZNRD2, EMG1, GNL3, EIF2B3, MPV17, PCCB, PMPCA, EXOSC5, CLTCL1, WDR12, MRPL3, TFB2M, FARSA, ACY1, COA7, MYC, MRPL24, WDR3, PUM3, PUS7, S100A8, ADRB2, AHSA1, CBR1,
NARS2, RUVBL2, TAF4B, ADGRA3, FCGR1BP, RUVBL1, S100A9, METTL1, PLAC8, FUT4, ASNS, POLR2F, SRM, SMYD3, HSPA5, FYCO1, PES1, EBNA1BP2, CEBPA, PCYOX1L, DEAF1, STRA13, GPD1L, CHAC1, UTP6,
FAM216A, GEMIN4, MEST, TRAPPC2L, PRTN3, UCK2, MRTO4, WDR43, PFAS, ODC1, ELANE, HSPE1, QPRT, EIF4EBP1, OSGEP, CHST12, SLC39A14, TWNK, MLST8, PAAF1, MTG1, NOL8, ASB13, SPP1, SLC1A5,
NME1, HSPB1, ORM1, DCPS, RRS1, TARBP1, IRF8, UTP20, PSAT1, CCL2, GOT1, PSTPIP2, FLT3, CTH, TIMM8B, RRP7A, NCF1C, NAT10, PPAN, LGR4, KBTBD11, PHGDH, POLR1G, ENDOG, COA4

Set: nocodazole-1393
